CPC004 VCAP 24H-quetiapine-10.0
Homo sapiens, Enrichr library LINCS L1000 Chem Pert

Set type: genes differentially expressed after treatment with a drug or compound
Resource: https://clue.io/

Up-regulated or higher (16):
- ACKR4 (atypical chemokine receptor 4)
- ACSBG1 (acyl-CoA synthetase bubblegum family member 1)
- APOE (apolipoprotein E)
- ARHGAP28 (Rho GTPase activating protein 28)
- C6orf47 (chromosome 6 open reading frame 47)
- CA12 (carbonic anhydrase 12)
- CBLL1 (Cbl proto-oncogene like 1)
- CCDC144A (coiled-coil domain containing 144A)
- CCL18 (C-C motif chemokine ligand 18)
- DHX38 (DEAH-box helicase 38)
- EIF3M (eukaryotic translation initiation factor 3 subunit M)
- IGF1R (insulin like growth factor 1 receptor)
- INF2 (inverted formin 2)
- MAU2 (MAU2 sister chromatid cohesion factor)
- PLS1 (plastin 1)
- VPS26C (VPS26 endosomal protein sorting factor C)

Down-regulated or lower (6):
- ALDH18A1 (aldehyde dehydrogenase 18 family member A1)
- ATP2B2 (ATPase plasma membrane Ca2+ transporting 2)
- CYCS (cytochrome c, somatic)
- IKBKE (inhibitor of nuclear factor kappa B kinase subunit epsilon)
- NTRK2 (neurotrophic receptor tyrosine kinase 2)
- RABEPK (Rab9 effector protein with kelch motifs)
